Gene list: Betamethasone dipropionate_CHP-212
Species: Homo sapiens
Database: Harmonizome dataset Tahoe Therapeutics Tahoe 100M Perturbation Atlas
Description: Betamethasone dipropionate perturbation in CHP-212 cell line (Tahoe Therapeutics)
Set type: drug perturbation
Association: gene-drug perturbation associations by differential expression of gene following drug perturbation
Measurement: gene expression by RNA-seq

Increased expression (100):
NRG1, AKAP12, VCL, NALF1, DPH6, EXT1, LSAMP, MYCN, PLAT, GPC5, PTPRM, LPIN1, ANTXR1, PRKCA, MSI2, THSD4, MYH9, TRIO, VMP1, LINGO2, NPM1, MACF1, TOP1, FMN1, CEMIP,
IGF2, HMGA2, NPAS2, ZSWIM6, RPTOR, MAML2, MCL1, BICD1, CDH13, CAMK1D, FNDC3A, FRMD4A, HNRNPC, CADM1, NCOR2, AHR, LPP, UNC5C, TLE4, ST6GALNAC3, PALM2AKAP2, PRKCE, MAPK10, KCNQ5, SEPTIN9,
BCAT1, DNAJC5, PTPRE, ZCCHC7, SDK1, UBAP2L, EXOC4, HNRNPU, THBS1, TBC1D8, TPM1, STXBP5, ARHGAP9, LRFN5, KAT6A, RBM33, DNM3, BCAS3, IARS1, EFNA5, ADARB1, FKBP5, AUTS2, ANKS1A, LUC7L3,
PDLIM5, MYO1E, HNRNPDL, MBNL1, MED13L, AK1, STK38L, PDE3A, LRBA, RPL3, GBE1, HNRNPA1, RBM26, AP3B1, PPFIBP1, POTEF, TANC2, TRPS1, DIP2C, CREB3L2, PCBP3, SRRM2, ATXN10, EGFR, FLT1

Decreased expression (100):
GAPDH VIM COL1A1 PTMA HSPA5 RPLP1 RPL35A RPS24 RPS6 RPL34 COL3A1 HAND2 RPL19 EIF1 NUCKS1 TPT1 FNBP1 TOP2A NAMPT FAM13A RPLP0 WDR45B RPL38 PABPC1 PCDH9
B2M NPEPPS RPL31 SOS1 FAM162A SCD NDRG1 IER3 RPS8 RPL23 DCAF7 OGA GNAS RPL32 P4HB SYT1 H3-3B RPS11 KDM3A RPS5 LMNA NME2 FTL RPL27 RAD21
CCNI RBPJ AHNAK ERO1A GPBP1 PFKFB4 EYA1 ARL6IP1 RPS19 SCN9A VDAC1 RPL36A PRR11 S100A6 P4HA1 SCAF11 YWHAE SLC25A36 RPLP2 CSDE1 RPL8 CCDC47 CENPF MARCKS LUM
RPL7 ADGRG6 RPL36 CD36 PIK3C2A RIOK3 ARID4B KMT2A UBR5 RPL35 UBC BIRC2 RPS21 POLR2A S100A9 OTUD7B PNRC1 FKBP10 RBM39 SEC23A RPL12 ASTN2 HELZ ITPR2 ARF1
